A549 RESMINOSTAT 10UM 24H
Homo sapiens, Enrichr library Sciplex Drug Perturbation Signatures 2025

Set type: genes differentially expressed after treatment with a drug or compound
Resource: https://jaspar.elixir.no/

Up-regulated or higher (499):
CNOT1, WDPCP, EIF2AK1, PSME4, PPP1R10, TMEM135, UBB, ARHGAP5, PHLDB2, SYAP1, KDM5B, OSBPL8, VPS53, SH3PXD2B, SELENOI, PIGM, PEG10, H4C8, ATP2B4, PARP16, HMGCS1, TEAD1, CALN1, VDAC2, GSK3B,
FBXO42, SLC16A3, RTN4, PANK3, SIRT2, PPARG, EGFL7, CCN2, UBAP2, ENAH, AFTPH, TPT1, QTMAN, TNFRSF10B, MBOAT2, GLS2, ALPK1, NCAM1, SSBP2, CDPF1, ACACA, AFF4, DIAPH1, IDH1, RIOK3,
GPRC5A, ATP6V1D, ATP6V0A1, EEF2, ACTG1, ARHGAP9, RAPGEF2, UBE2H, FDFT1, ROBO1, LPCAT3, MARCHF6, H2BC5, TMTC2, GDE1, DOCK4, DAD1, PLEKHB2, LIFR, TSPAN5, ARID5B, XPR1, ROCK2, JAK1, AP2A1,
TCF7L2, METAP2, CD46, USP53, GIPC1, RNF167, SLC2A3, SYT12, NPTN, LDLR, USP25, MYCBP2, PLPP1, NPC2, MLLT3, TMPRSS9, ABCA5, GOLGA4, ATAD1, RNF216, TPM3, GOLGB1, ACLY, ERBB4, CGREF1,
SERPINB1, CAVIN1, PPP3CA, MAP3K21, ACSL4, USP9X, CKB, PHTF2, NBEA, SQSTM1, CCDC88A, TOR1AIP2, NR6A1, CLTC, RPS3, EML4, HADHB, HEATR5A, BABAM2, PLD3, RAB1A, RPL3L, AHCYL1, TYW1B, INSIG1,
PCLO, LMTK3, PKM, LYST, ARL6IP1, FOXO1, RAB11FIP1, MACROD2, CACUL1, SERPINE1, RABEP1, LPIN1, FTL, RPL18, DKK1, NDUFA2, UBE2B, CALM1, KLHL24, ANXA1, HERC4, ABHD18, HMGCR, PPM1G, EXT1,
ADAMTS6, ARPC2, TPI1, SERTAD2, TEX14, STAT3, ADAM17, PCSK1N, BIRC3, ID2, PDK4, OGDH, PTGES2, ATP6V0D1, TXNIP, HSP90B1, ZZEF1, FOXK2, ARHGAP26, NCEH1, ATF7IP, NRXN2, AP1B1, ZFAND6, JPT1,
PCYOX1, VPS13A, RND3, STAT1, RPS8, NMT2, SARAF, TANC2, PTEN, UBR3, OTUD7A, OAZ1, ABTB2, DDIT3, ELOVL5, AREG, RHOA, KTN1, ABCB9, CLEC16A, DNM3, ASCC1, CNKSR3, USP32, NPC1,
DSCAM, TGM2, CRIM1, CYP4F2, STYXL1, ZKSCAN1, ITPR2, SORBS1, RB1CC1, TES, CPM, SPAG9, KCNAB1, MAGT1, RPS5, PIP5K1A, LAMP2, RBM20, SREBF1, POLR2L, ACSBG1, SSR2, CHKA, KLHL29, ACYP2,
DHRS2, CADM2, AUTS2, AMN1, MYL6, SBNO1, SAMD4B, IQGAP1, RMND5A, MICU1, MPP2, ABI2, PICALM, KDM5A, CTSD, DNAJC1, NHERF1, LDHB, EPAS1, BMERB1, PRAG1, AP2S1, KLHL28, RPL31, SEPHS2,
PPP2R2A, CEMIP2, SCGB1D1, SQLE, BCAM, SLMAP, WSB1, IQCN, CALR, VMP1, EDA, SCD, GOLM2, RACK1, HABP4, RCOR1, MKLN1, ZFP90, PTGR1, SYTL2, SNAPC1, CALU, WDR44, RABGAP1L, CHD4,
MLEC, H1-10, PPM1E, RPLP1, PABPC1, MBOAT7, FBXL2, RARS1, CD81, PALLD, CHGB, DNER, EXOC6B, TAOK3, STK4, IGF2R, APBB2, CLIP2, TOM1L2, FIRRM, VCL, TMCO1, AFF1, EXTL3, HERC1,
SUPT5H, HSDL2, AGTPBP1, TXNRD1, FLNA, CD59, FGD6, SEPTIN10, SPATA17, FRMD5, HSP90AA1, RAB3B, SLC4A8, GRN, S100A6, HMOX1, AAK1, SNX29, CCNYL1, PLIN3, RPS24, DAAM1, NR4A1, LOC112694756, AP1S3,
CYTH3, PITRM1, PDCD6IP, TNFSF9, DNAH3, RNF24, AKR1B1, GCLC, TMEM184B, ZNF367, EFR3A, RERE, PTTG1IP, MUSK, AHNAK2, WWC1, ZSWIM6, BSG, HDLBP, RPL27, MBNL1, KDM4C, CAMSAP2, SPTBN1, ARHGAP35,
HECTD4, WASHC4, GPAA1, SPIDR, LIMA1, FTH1, RNGTT, UGCG, CCN1, ATP1B1, PCBP3, SKP1, EML6, APLP2, HIF1A, FASN, TENM1, NAV2, RALGAPA2, HKDC1, MARK3, PPFIA1, SERPINB9, TMTC3, PROC,
TRAPPC9, PEAK1, SEC31A, SLC35D4, ZFAND3, TMEM41B, KIDINS220, SMYD3, TM7SF2, ZSWIM8, COTL1, ATP1B2, H2AC6, PTPN1, ARF4, TASP1, THEM4, SFMBT2, SFTPA2, PDE6D, ATP6V1A, MORF4L1, TIMP2, KATNBL1, ITGB1,
IWS1, CLU, ATP13A3, KRT19, AKAP13, ZNF217, STOM, CSNK2A2, PTMS, DENND4A, SLC38A2, FAM13B, TACC2, TJP1, SKAP2, MFGE8, GMCL1, RPS6, MINDY2, UBTD1, SDCCAG8, STRBP, SYT1, FBXW7, MMAB,
SND1, P4HB, NME7, IL6ST, COL26A1, MYO1E, TFPI2, DNAH12, APP, LUZP1, TULP3, TPR, NEDD4L, RASAL2, TUBA1A, RPS4X, CCSER2, MFSD11, SLC9A1, OS9, SPTAN1, PLOD2, RPS2, H3-3B, OSBPL3,
ACSL3, BICDL1, PIK3C2A, ELOVL6, WSCD1, NSMCE2, BMP2K, ATRN, RPL28, VPS72, KMT2C, CHD1, DCBLD2, CHORDC1, GRB2, CEACAM20, NEK1, PRDX1, RTN3, DBI, NBEAL1, EEA1, SCARB1, CPEB4, TTC3,
WNT7B, IDI1, TMEFF2, TMBIM6, CAMKMT, HLTF, ACSS2, CCDC148, FRYL, FLNB, EZR, SOAT1, WIPF2, MYO1B, GDA, COX6A1, EGR1, PHF14, SLC36A1, RAD51B, AKAP9, ADIPOR2, SLC38A1, YWHAB

Down-regulated or lower (500):
ABCC1, ABCC2, ABCC3, ABCC4, ABL1, ADAMTS10, ADCY8, ADGRA3, ADNP, AGAP1, AGO2, AGR2, AHNAK, AKAP12, AKR1B10, AKR1C1, AKR1C2, AKR1C3, AKT3, ALDH1A1, ALDH3A1, ALDH3A2, ALDH3B1, ANK3, ANP32A,
ANP32B, ANXA2, ANXA4, AOPEP, APPBP2, ARHGAP11B, ARHGAP24, ARHGEF28, ARID1B, ARID2, ARID4B, ASAP1, ASH1L, ASPH, ASPM, ATAD2, ATE1, ATXN2, ATXN7L1, AUP1, AVEN, AXL, BAIAP2L1, BAZ1A, BAZ2B,
BCAS1, BICC1, BICD1, BIRC6, BLM, BMPR1B, BMPR2, BRAF, BRCA1, BRIP1, C5, CA12, CACNA1D, CACNA2D1, CAMK1D, CAMK2D, CAPN2, CCND1, CCND3, CCT4, CD151, CD44, CDC27, CDK6, CDR2,
CENPF, CENPP, CEP112, CFLAR, CHD9, CKAP4, CKAP5, CLASP2, CLDN2, CLIP1, CNTN1, CNTNAP3, CNTNAP3B, COL5A2, COMMD1, CP, CPEB2, CPLX2, CREBBP, CSGALNACT1, CSTPP1, CTBP2, CTCF, CUEDC1, CUL3,
CUX1, CYP24A1, CYRIB, DAPK1, DDX42, DDX56, DENND1A, DENND5B, DGKD, DGKG, DHRS3, DIAPH2, DIAPH3, DIP2B, DIP2C, DIS3L, DLG5, DNAJC22, DNAJC5, DNAJC7, DNM1, DOCK1, DOCK10, DOCK5, DOCK7,
DPY19L1, DST, DSTN, DUSP16, ECE1, ECPAS, ECT2, EDARADD, EDN1, EEIG1, EFNA5, EGLN1, EHBP1, EIF2AK2, EIF4B, ELMO1, ENO1, ENOSF1, EPB41L1, EPHX1, ERC1, ERC2, ERRFI1, EVA1C, EXOC4,
FAM107B, FANCA, FANCI, FBXO17, FCHSD2, FHIT, FILIP1, FN1, FNBP4, FOSL1, FOXK1, FRMD3, FTO, GALNT15, GAPDH, GCLM, GEN1, GLIS3, GNAQ, GNB1, GPAT3, GPC6, GPCPD1, GPD2, GPRIN3,
GPX2, GRAMD1A, GRAMD1B, GSE1, GTF2I, HACD2, HCFC1, HDAC8, HDGF, HDGFL3, HECW1, HERC2, HIPK2, HIPK3, HNRNPA2B1, HNRNPU, HNRNPUL1, HP1BP3, IARS1, ICE2, IGF1R, IGF2BP1, IGF2BP3, IGFBP4, IGSF11,
INO80D, IPO9, IQCB1, ITGA3, ITGB5, JMJD1C, KANK1, KANSL1, KAT6B, KDM3B, KEAP1, KIF13A, KIF21A, KIF4A, KIFC3, KLHL5, KPNB1, KRT18, KRT7, KRT81, KYNU, LAMB1, LARGE1, LARP1, LARP4B,
LASP1, LGR4, LHFPL2, LIMD1, LPAR1, LPGAT1, LPP, LRIF1, LRMDA, LRP10, LRP5, LRP8, LRRK1, LSM14A, LYPLA1, MAML3, MAP1B, MAP2K5, MAP3K20, MAP4, MAP4K3, MAP4K4, MAP7, MBTPS1, MCM9,
MDM2, MECP2, MED13, MED13L, MEGF9, METTL16, MGST1, MISP, MKI67, MLPH, MLXIP, MPG, MSI2, MTA3, MTHFD1L, MTUS1, MUC5AC, MUC5B, MYADM, MYO10, MYO19, MYO5C, MYOF, NCKAP1, NCOA2,
NCOA3, NCOR1, NCOR2, NEDD4, NF1, NFAT5, NFATC2IP, NFIA, NINL, NPAS2, NPEPPS, NQO1, NR3C1, NRCAM, NRIP1, NRP1, NSD1, NSD2, NTN4, NUCKS1, NUFIP2, NUP107, OPHN1, PACS1, PAN3,
PAPPA, PARD3, PARN, PATJ, PBX3, PCDH9, PCDHB16, PCED1B, PDE10A, PDE3A, PDE4B, PDE4D, PDE7B, PDE8A, PDLIM5, PDS5A, PDXK, PER2, PFN1, PHACTR4, PHC3, PHF21A, PHGDH, PIGL, PLCH1,
PLD5, PLEC, PLEKHA6, PLS3, PM20D1, PMEPA1, PNPT1, POC1B, PON2, PPA2, PPP1R9A, PRKCA, PRKCE, PRKDC, PROCR, PRR11, PRRC2B, PSMD11, PTBP2, PTPN12, PTPRJ, PTPRK, PTPRM, PUM2, QRICH1,
QSER1, R3HDM1, RAB10, RBFOX2, RBFOX3, RBL1, RBM39, RBM47, RBMS1, RBMX, RBPMS, RFWD3, RGS3, RHOBTB1, RHPN2, RIC8B, RICTOR, RIN2, RNASE12, RNF145, RNF19A, RPAP2, RPH3AL, RPL15, RPL27A,
RPN1, RPRD2, RPS19, RPS7, RPTOR, RSPO3, RSRC1, RUSC2, SCAF11, SCMH1, SENP6, SEPTIN9, SETBP1, SETD2, SFXN5, SH3D19, SH3PXD2A, SHANK2, SHLD1, SHLD2, SIK3, SIPA1L1, SIPA1L3, SKIL, SLC12A2,
SLC22A3, SLC23A1, SLC35F3, SLC39A11, SLC3A2, SLC7A11, SLC7A5, SLTM, SMAD3, SMC4, SMG6, SMIM44, SPATS2L, SPINT2, SPPL2A, SRC, SRRM2, SRSF4, ST6GAL2, STIL, STK32B, SUCLG2, SUZ12, TAOK1, TBC1D5,
TBC1D8, TBL1X, TBX18, TCERG1, TCF12, TCF25, TCP11L1, TET3, TFCP2, TFPI, TGIF1, THADA, THRB, THSD4, THSD7A, TLK1, TLK2, TM4SF1, TM4SF20, TMEM156, TMOD3, TMPRSS4, TNFRSF1A, TNRC18, TNS3,
TOP2A, TOPBP1, TP53, TP63, TPD52, TPM4, TPX2, TRA2A, TRAF3, TRIM28, TRIM56, TSKU, TTC27, TTC28, TUBA1B, TUBB, UBA2, UBASH3B, UBE2G1, UBTF, UCK2, UNK, USP3, USP34, UTP20,
UTRN, VIM, VPS35L, VPS54, WDFY3, WDR82, WNK1, WWOX, WWTR1, XPO1, XRCC5, YAP1, YLPM1, YWHAE, ZBTB20, ZBTB38, ZFHX3, ZFR, ZMYM2, ZNF532, ZNF609, ZNF618, ZNF644, ZNRF3, ZRANB3
